Organism: Homo sapiens
Source: Enrichr library LINCS L1000 Chem Pert
Set type: genes differentially expressed after treatment with a drug or compound
Resource: https://clue.io/

Up-regulated or higher (19):
LSM14A, NRG1, TBC1D1, ITGA2B, GATA2, BRD3OS, LDAH, TCERG1, ANKRA2, MARS1, NOS2, KDR, EXT1, CACNG5, CYP51A1, TM4SF1, HOMER2, ATP6V0E1, JPT2

Down-regulated or lower (18):
FAM149B1, CPNE6, HADHA, DHRS2, HDC, ADH5, IGHM, EBP, PTK2B, CCT8L2, EHMT1, CCZ1, B3GALT1, SLC25A16, CCL5, CARMIL1, TJP1, ZNF586

Set: CPC020 A375 6H-podofilox-10.0
